Gene set: BRD-K02708799_GSK-1059615_HS578T_24_h_3.33_um
Species: Homo sapiens
Database: Harmonizome dataset LINCS L1000 CMAP Signatures of Differentially Expressed Genes for Small Molecules
Set type: small molecule perturbation
Association: gene-small molecule associations by differential expression of gene following small molecule perturbation
Measurement: gene expression by L1000 assay

Increased expression (183):
CYRIA, SMAD3, LXN, CSGALNACT1, CHI3L1, BID, SLC6A8, EPCAM, HSD17B11, PRKCQ, SLC2A10, DIAPH2, CD44, PDE4B, TM4SF1, IGFBP5, GPR37, CCN2, ABCC3, DNMT3A, 1060P11.3, STC1, CDK19, RBP1, PLK2,
SFRP1, H2BC8, HBP1, PEG3, VEGFC, ME3, ADAMTS5, UBE2B, IKZF1, SLC1A1, CYTH1, GPX3, EFEMP1, RNASET2, TFPI2, SOX4, KLHL24, PARP8, PLCG2, C6orf62, A2M, USP34, SOD2, DLX2, CLEC2B,
MDFIC, RGCC, VCAN, CITED2, ANK3, GLUL, CEACAM6, POSTN, FGG, TNNT1, GAD1, ANKRD36B, WDR37, ASS1, FOXO4, GDF15, HDAC6, NPTX2, MEF2C, TRAK2, MAN2A1, ITGAV, FAM8A1, WDR45, GSN,
GAA, IL6, DEPP1, TRIM13, AMIGO2, CALM3, H1-2, DEFA4, TRPS1, THBS1, ANGPTL2, DKK1, RAP1GAP2, F2RL1, SPOCK1, IRS1, PLIN2, FZD5, SAT1, IKBKB, SH3YL1, MXRA7, LMO2, BCL11A, CTBP2,
CLDN8, AREG, APOD, TMPRSS3, P4HTM, EPS8, SEPTIN4, SEMA3C, NT5E, SERPINF1, SINHCAF, EREG, STON1, UTP14A, RGS2, ADAM28, LOC100272216, FGF13, WT1, AOX1, CCNG2, VNN1, ST3GAL5, HOMER3, SPRY2,
CD22, P2RX4, TPBG, OGT, EGR3, SELENOP, DUSP6, ADIRF, ZNF331, SLC6A14, STX1A, CDC25B, VAV3, IRS2, PIK3IP1, ADGRF5, ZFPM2, FN1, GABRP, IMPDH2, GFUS, EPHA3, DLK1, SPP1, SLC35E2B,
RARRES2, BLNK, CHN2, COQ8A, MGP, XIST, CD9, SPINK1, SERPINE1, ASPN, EGR1, RGL2, PTN, NR4A2, F13A1, IVNS1ABP, IGBP1, TXNIP, NPIPB3, SNHG32, TANK, SYNM, NOX4, GAB2, DEPTOR,
TTC3, CCND1, FUT9, HMGA2, IGFBP1, FZD7, RASA1, PILRB

Decreased expression (125):
- ADO (2-aminoethanethiol dioxygenase)
- AK4 (adenylate kinase 4)
- AKR1B10 (aldo-keto reductase family 1 member B10)
- AKR1C2 (aldo-keto reductase family 1 member C2)
- ALDH1A1 (aldehyde dehydrogenase 1 family member A1)
- ALDH3A1 (aldehyde dehydrogenase 3 family member A1)
- ALDOA (aldolase, fructose-bisphosphate A)
- ANXA6 (annexin A6)
- AQP3 (aquaporin 3 (Gill blood group))
- ARHGEF40 (Rho guanine nucleotide exchange factor 40)
- ASCC3 (activating signal cointegrator 1 complex subunit 3)
- ATF6 (activating transcription factor 6)
- ATP1B1 (ATPase Na+/K+ transporting subunit beta 1)
- BANF1 (barrier to autointegration nuclear assembly factor 1)
- BCHE (butyrylcholinesterase)
- BLVRA (biliverdin reductase A)
- BNIP3 (BCL2 interacting protein 3)
- BST2 (bone marrow stromal cell antigen 2)
- CADM1 (cell adhesion molecule 1)
- CCND3 (cyclin D3)
- CDC42 (cell division cycle 42)
- CDC6 (cell division cycle 6)
- CENPU (centromere protein U)
- CHEK2 (checkpoint kinase 2)
- CHI3L2 (chitinase 3 like 2)
- CNDP2 (carnosine dipeptidase 2)
- COL5A1 (collagen type V alpha 1 chain)
- CTPS1 (CTP synthase 1)
- CXCL10 (C-X-C motif chemokine ligand 10)
- CXCL9 (C-X-C motif chemokine ligand 9)
- CYB5A (cytochrome b5 type A)
- CYCS (cytochrome c, somatic)
- DDIT4 (DNA damage inducible transcript 4)
- DHCR24 (24-dehydrocholesterol reductase)
- DTL (denticleless E3 ubiquitin protein ligase adapter)
- DUT (deoxyuridine triphosphatase)
- EBP (EBP cholestenol delta-isomerase)
- EGLN3 (egl-9 family hypoxia inducible factor 3)
- EIF4EBP1 (eukaryotic translation initiation factor 4E binding protein 1)
- ELOVL6 (ELOVL fatty acid elongase 6)
- EMP3 (epithelial membrane protein 3 (MAM blood group))
- ENO1 (enolase 1)
- FABP5 (fatty acid binding protein 5)
- FADS1 (fatty acid desaturase 1)
- FDFT1 (farnesyl-diphosphate farnesyltransferase 1)
- FEN1 (flap structure-specific endonuclease 1)
- FGFR2 (fibroblast growth factor receptor 2)
- FGFR3 (fibroblast growth factor receptor 3)
- FKBP14 (FKBP prolyl isomerase 14)
- FOLR1 (folate receptor alpha)
- GALE (UDP-galactose-4-epimerase)
- GBP1 (guanylate binding protein 1)
- GFOD1 (Gfo/Idh/MocA-like oxidoreductase domain containing 1)
- GINS1 (GINS complex subunit 1)
- GINS2 (GINS complex subunit 2)
- GSTP1 (glutathione S-transferase pi 1)
- GTF2A2 (general transcription factor IIA subunit 2)
- HIGD1A (HIG1 hypoxia inducible domain family member 1A)
- HLA-B (major histocompatibility complex, class I, B)
- HMGCS1 (3-hydroxy-3-methylglutaryl-CoA synthase 1)
- HSD17B12 (hydroxysteroid 17-beta dehydrogenase 12)
- IDI1 (isopentenyl-diphosphate delta isomerase 1)
- IKBKE (inhibitor of nuclear factor kappa B kinase subunit epsilon)
- IL32 (interleukin 32)
- ISG15 (ISG15 ubiquitin like modifier)
- KRT14 (keratin 14)
- KRT17 (keratin 17)
- KRT5 (keratin 5)
- KRT7 (keratin 7)
- LAMP3 (lysosome associated membrane protein 3)
- LAPTM4B (lysosomal protein transmembrane 4 beta)
- LIMCH1 (LIM and calponin homology domains 1)
- LYPLA1 (lysophospholipase 1)
- MCM2 (minichromosome maintenance complex component 2)
- MCM3 (minichromosome maintenance complex component 3)
- MLEC (malectin)
- MLLT11 (MLLT11 transcription factor 7 cofactor)
- MSMO1 (methylsterol monooxygenase 1)
- MTHFD2 (methylenetetrahydrofolate dehydrogenase (NADP+ dependent) 2, methenyltetrahydrofolate cyclohydrolase)
- MUC5B (mucin 5B, oligomeric mucus/gel-forming)
- NIBAN1 (niban apoptosis regulator 1)
- NKX3-1 (NK3 homeobox 1)
- NNMT (nicotinamide N-methyltransferase)
- NTRK2 (neurotrophic receptor tyrosine kinase 2)
- P4HA2 (prolyl 4-hydroxylase subunit alpha 2)
- PAICS (phosphoribosylaminoimidazole carboxylase and phosphoribosylaminoimidazolesuccinocarboxamide synthase)
- PCNA (proliferating cell nuclear antigen)
- PGAM1 (phosphoglycerate mutase 1)
- PGD (phosphogluconate dehydrogenase)
- PGK1 (phosphoglycerate kinase 1)
- PGM1 (phosphoglucomutase 1)
- PHGDH (phosphoglycerate dehydrogenase)
- PIR (pirin)
- POLE2 (DNA polymerase epsilon 2, accessory subunit)
- PRDX1 (peroxiredoxin 1)
- PRMT1 (protein arginine methyltransferase 1)
- PRPS1 (phosphoribosyl pyrophosphate synthetase 1)
- RCAN1 (regulator of calcineurin 1)
- RGS1 (regulator of G protein signaling 1)
- S100A11 (S100 calcium binding protein A11)
- S100A2 (S100 calcium binding protein A2)
- S100A4 (S100 calcium binding protein A4)
- SCNN1A (sodium channel epithelial 1 subunit alpha)
- SFN (stratifin)
- SLC16A3 (solute carrier family 16 member 3)
- SLC39A6 (solute carrier family 39 member 6)
- SLPI (secretory leukocyte peptidase inhibitor)
- SQLE (squalene epoxidase)
- SRC (SRC proto-oncogene, non-receptor tyrosine kinase)
- SRGN (serglycin)
- STAT1 (signal transducer and activator of transcription 1)
- SUB1 (SUB1 regulator of transcription)
- TAGLN2 (transgelin 2)
- TARS1 (threonyl-tRNA synthetase 1)
- TDO2 (tryptophan 2,3-dioxygenase)
- TMEM176B (transmembrane protein 176B)
- TMEM47 (transmembrane protein 47)
- TMEM97 (transmembrane protein 97)
- TNC (tenascin C)
- TSKU (tsukushi, small leucine rich proteoglycan)
- TXN (thioredoxin)
- UPP1 (uridine phosphorylase 1)
- WARS1 (tryptophanyl-tRNA synthetase 1)
- WFDC2 (WAP four-disulfide core domain 2)
- WNT5A (Wnt family member 5A)
